Organism: Mus musculus
Source: Enrichr library SysMyo Muscle Gene Sets
Set type: genes differentially expressed in disease samples or models against controls
Resource: http://sys-myo.rhcloud.com/

Down-regulated or lower (132):
- Aaas (achalasia, adrenocortical insufficiency, alacrimia)
- Abcc4 (ATP-binding cassette, sub-family C member 4)
- Acot7 (acyl-CoA thioesterase 7)
- Akap12 (A kinase anchor protein 12)
- Alcam (activated leukocyte cell adhesion molecule)
- Anln (anillin, actin binding protein)
- Aqp1 (aquaporin 1)
- Arhgap11a (Rho GTPase activating protein 11A)
- Arl4c (ADP-ribosylation factor-like 4C)
- Arl6ip1 (ADP-ribosylation factor-like 6 interacting protein 1)
- Asf1b (anti-silencing function 1B histone chaperone)
- Atad2 (ATPase family, AAA domain containing 2)
- Aurka (aurora kinase A)
- Aurkb (aurora kinase B)
- Birc5 (baculoviral IAP repeat-containing 5)
- Blnk (B cell linker)
- Bub1 (BUB1, mitotic checkpoint serine/threonine kinase)
- Bub1b (BUB1B, mitotic checkpoint serine/threonine kinase)
- Ccna2 (cyclin A2)
- Ccnb1 (cyclin B1)
- Ccnb2 (cyclin B2)
- Ccnd1 (cyclin D1)
- Ccne1 (cyclin E1)
- Ccne2 (cyclin E2)
- Cdc20 (cell division cycle 20)
- Cdc25c (cell division cycle 25C)
- Cdc6 (cell division cycle 6)
- Cdca3 (cell division cycle associated 3)
- Cdca5 (cell division cycle associated 5)
- Cdca8 (cell division cycle associated 8)
- Cdk1 (cyclin dependent kinase 1)
- Cenpa (centromere protein A)
- Cenpe (centromere protein E)
- Cep55 (centrosomal protein 55)
- Cip2a (cell proliferation regulating inhibitor of protein phosphatase 2A)
- Ckap2 (cytoskeleton associated protein 2)
- Cks1b (CDC28 protein kinase 1b)
- Dck (deoxycytidine kinase)
- Diaph3 (diaphanous related formin 3)
- Dnmt1 (DNA methyltransferase 1)
- Dynap (dynactin associated protein)
- E2f7 (E2F transcription factor 7)
- Espl1 (extra spindle pole bodies 1, separase)
- Exosc8 (exosome component 8)
- Ezh2 (enhancer of zeste 2 polycomb repressive complex 2 subunit)
- Fam111a (family with sequence similarity 111, member A)
- Fbxo5 (F-box protein 5)
- Fen1 (flap structure specific endonuclease 1)
- Fosl1 (fos-like antigen 1)
- Gas2l3 (growth arrest-specific 2 like 3)
- Gins2 (GINS complex subunit 2)
- Gja1 (gap junction protein, alpha 1)
- Gmnn (geminin)
- Gzme (granzyme E)
- H2ax (H2A.X variant histone)
- Haspin (histone H3 associated protein kinase)
- Hells (helicase, lymphoid specific)
- Hmga2 (high mobility group AT-hook 2)
- Hmmr (hyaluronan mediated motility receptor (RHAMM))
- Id1 (inhibitor of DNA binding 1, HLH protein)
- Ifrd1 (interferon-related developmental regulator 1)
- Igfbp2 (insulin-like growth factor binding protein 2)
- Impdh2-ps (inosine monophosphate dehydrogenase 2, pseudogene)
- Incenp (inner centromere protein)
- Kif18b (kinesin family member 18B)
- Kif20a (kinesin family member 20A)
- Kif22 (kinesin family member 22)
- Kif23 (kinesin family member 23)
- Kif4 (kinesin family member 4)
- Knstrn (kinetochore-localized astrin/SPAG5 binding)
- Kntc1 (kinetochore associated 1)
- Ly75 (lymphocyte antigen 75)
- Lyar (Ly1 antibody reactive clone)
- Mcm2 (minichromosome maintenance complex component 2)
- Mcm3 (minichromosome maintenance complex component 3)
- Mcm4 (minichromosome maintenance complex component 4)
- Mcm5 (minichromosome maintenance complex component 5)
- Mcm6 (minichromosome maintenance complex component 6)
- Mcm7 (minichromosome maintenance complex component 7)
- Melk (maternal embryonic leucine zipper kinase)
- Mis18a (MIS18 kinetochore protein A)
- Mtap (methylthioadenosine phosphorylase)
- Nap1l1 (nucleosome assembly protein 1-like 1)
- Ncaph (non-SMC condensin I complex, subunit H)
- Nefm (neurofilament, medium polypeptide)
- Nqo1 (NAD(P)H dehydrogenase, quinone 1)
- Nr4a2 (nuclear receptor subfamily 4, group A, member 2)
- Id3 (inhibitor of DNA binding 3)
- Pbk (PDZ binding kinase)
- Pcolce2 (procollagen C-endopeptidase enhancer 2)
- Pfas (phosphoribosylformylglycinamidine synthase (FGAR amidotransferase))
- Pimreg (PICALM interacting mitotic regulator)
- Plaur (plasminogen activator, urokinase receptor)
- Plk1 (polo like kinase 1)
- Plk4 (polo like kinase 4)
- Plpp2 (phospholipid phosphatase 2)
- Prc1 (protein regulator of cytokinesis 1)
- Prim1 (DNA primase, p49 subunit)
- Ptgs1 (prostaglandin-endoperoxide synthase 1)
- Pttg1 (pituitary tumor-transforming gene 1)
- Racgap1 (Rac GTPase-activating protein 1)
- Rad51ap1 (RAD51 associated protein 1)
- Ranbp1 (RAN binding protein 1)
- Rcc1 (regulator of chromosome condensation 1)
- Rpa1 (replication protein A1)
- Serpinb2 (serine (or cysteine) peptidase inhibitor, clade B, member 2)
- Sgo2a (shugoshin 2A)
- Shcbp1 (Shc SH2-domain binding protein 1)
- Slc39a10 (solute carrier family 39 (zinc transporter), member 10)
- Smc2 (structural maintenance of chromosomes 2)
- Smc4 (structural maintenance of chromosomes 4)
- Snrpa1 (small nuclear ribonucleoprotein polypeptide A')
- Spag5 (sperm associated antigen 5)
- Spc24 (SPC24, NDC80 kinetochore complex component, homolog (S. cerevisiae))
- Spdl1 (spindle apparatus coiled-coil protein 1)
- Sprr1a (small proline-rich protein 1A)
- Stil (Scl/Tal1 interrupting locus)
- Tacc3 (transforming, acidic coiled-coil containing protein 3)
- Tagln2 (transgelin 2)
- Tcf19 (transcription factor 19)
- Tex30 (testis expressed 30)
- Tipin (timeless interacting protein)
- Tk1 (thymidine kinase 1)
- Tm4sf1 (transmembrane 4 superfamily member 1)
- Tnc (tenascin C)
- Top2a (topoisomerase (DNA) II alpha)
- Tpx2 (TPX2, microtubule-associated)
- Ttk (Ttk protein kinase)
- Tubb5 (tubulin, beta 5 class I)
- Usp1 (ubiquitin specific peptidase 1)
- Rad51 (RAD51 recombinase)
- Zwilch (zwilch kinetochore protein)

Gene set: MGS1070 Murine C2C12 myotube 6d diff v 0d diff GSE51883
Study: GSE51883
